BOD1L1
Homo sapiens, CM4AI KOLF21J CRISPRi Gene Perturbation Atlas, Harmonizome

Up-regulated genes (318):
FTL AXDND1 ZNF467 CHGA RACK1 RPS20 TDRD1 FETUB PCDHGA11 CIAO3 ZNF530 RNASE6 HEATR9 TLR6 TTBK2 PALLD TFAP4 EMSY CLEC16A GLS2 CDK5RAP1 RPSA2 ANG LRAT MYLK2
WDR5B KIF12 RABL3 C2orf76 SKP1 ASPA RPL8 RTL9 SPI1 ALDH1A2 COLEC10 KRT17 CCDC170 NLRP11 ADISSP BAG6 HCRTR1 GPR146 MRPL28 COL11A1 NALF1 TMEM40 CHRND RAD52 C13orf46
TCN1 KRTAP13-4 SLC25A6 OPTC CTAGE1 RPL10 IFITM1 CHRM2 TEX12 PVRIG CCDC87 TAGLN GNG12 MCTP2 GCSAML TPD52L2 CLCN6 SMIM22 TEFM ABLIM3 LDHB PCF11 EFCAB5 KITLG P3H2
HES2 IFIT1B FCER2 CDK20 GNA14 ZNF532 GOLGA8K GUCY2D CCT3 CHTF8 NMUR1 NRIP2 FOXO1 LY6K GABARAP SCG2 C2orf66 H1-10 UQCRH ARPP19 NLRP12 NTRK2 RANBP3L H4C7 EEF1A1
PEAR1 SV2B C8orf48 GSG1 LOC122526780 MINDY4B MRPL27 RPL37 PSIP1 PMIS2 SLC22A10 APOB MYL6 NEUROD1 SMIM1 ZNF112 LGALS7B INSM1 PTPRB NLGN1 TANC2 NR1I3 ACAN RANBP17 UBA52
RPL35A ROPN1 ATXN7L1 TRPM1 RPS12 ZAN PRKACB GJA3 IFITM2 SPATA31H1 C9 TMIE PABIR1 H2BC11 DACH2 RPL30 KCNH8 NOTCH2NLR AZU1 TRPM2 C20orf144 MYH13 ST8SIA4 ZBTB20 RPL18A
ANXA2R HINT1 ALDH8A1 BCL2L15 MRPS35 ACYP1 CEP295NL CLEC5A RAG1 SRP14 FUBP1 CSF2RA ART4 XIRP2 ANGPTL8 RPL7A DTNA LOC124903233 USP50 DUSP29 CD226 F3 CHRM1 LRRC56 RIPOR2
SMPDL3B NRXN3 CNTFR LCN12 YIPF3 CFAP141 MESD PTGS2 ITGAV ERG HPF1 BUB3 WASHC2C KCND2 PRND PRR35 RTKN RPL7 RPL32 FGF10 CD160 CHST5 RPL21 UBXN10 RAMP3
RPS29 RNF130 FGD4 FPR2 SPTLC1 JHY GLYAT DHRS4L2 GFRAL TAS1R1 ITGAL WDR49 NCK1 MYBPC1 MICU1 CD24 CTXN2 ZIC4 RPL15 SLC9C1 GAPDH GLS STAG1 RPS4X KLK12
GATA4 HSD17B13 MGST3 NEK2 TAL2 STRIT1 OPRM1 FOXP2 RPLP1 H3C14 HMGB3 AP5S1 PGGHG ADGRA2 PCDHA1 TIMD4 DOK6 CCL25 THEM5 EIF2S3B TPPP NDUFB2 CHRM3 GPA33 DAO
FAM216B OR7D2 NOL7 EIF3L C17orf114 MFAP5 RPL18 MYO1G TNFRSF6B GOLT1A FZD1 ZEB2 NACA2 IDO2 ALLC SPMIP3 TBC1D10C B3GALT2 RPA4 LRRC55 METRNL AMER2 ARID2 C13orf42 ZDHHC11B
ZNF98 ASDURF DIPK1A LOC730098 GCC2 MEPE IGSF23 VPS8 CALD1 FAM111B RPL12 BCL2L14 GNLY RPS10 PCDHB10 CDKL3 NPPC FAM162A ZC3H12A NPHS2 MYL5 ZNF491 KCNIP3 TTC16 SGSM3
BBS5 SPRR2F RPL13A RPSA GNA15 GALNTL5 WNT3A H2BW2 RPS23 CLCF1 PDZK1 SSBP2 WDR11 MMP1 ANXA1 ZNF133 RPL34 ZNF614
